Organism: Homo sapiens
Source: Enrichr library Sciplex Drug Perturbation Signatures 2025
Set type: genes differentially expressed after treatment with a drug or compound
Resource: https://jaspar.elixir.no/

Up-regulated or higher (499):
CD44, CD69, MGST3, ARHGAP11B, FRMD8, MCM3AP, COP1, SORT1, DIP2A, STAM, FOXJ3, RPL5, RNF213, DHX36, PUM2, EXPH5, PSMD1, NCOA6, INTS9, CNST, OSBPL9, RFX2, NHSL3, PPP6R3, SERTAD2,
FANCI, DNASE1, MARCHF1, NUFIP2, SLC8B1, ANTXR2, PDPK1, CSNK2A2, XRCC3, STXBP5, DEPDC5, IGF2R, UBE3C, AMBRA1, KDM5B, MOB1B, NFAT5, LPIN2, N4BP2L2, PIP5K1C, TMOD1, RHCE, GALNT15, ZHX3, CTNNB1,
DOCK8, TNKS, FBXW7, EXOC4, MEGF9, ZNF451, SLC16A1, ABL2, OTUD4, CHST11, HSPG2, DLG5, NUDT4, BTBD7, RAB12, ADAM17, SLC2A13, FNDC3B, WWOX, DENND1A, APOLD1, CTTN, TTBK2, BICD1, EPM2AIP1,
SRFBP1, PPP2R5C, PCDH9, RNF111, PIK3CB, TBCA, GLUL, ADD1, MAP3K5, TAOK1, SP100, KLHL24, MBD5, ITPRID2, CREB3L1, PPP6R2, PSMD5, CLIP1, SETD5, CEP350, ST3GAL2, SREBF1, RAB1A, L3MBTL1, RAB2A,
CFH, ADAR, NFATC3, NMT1, ARTN, TMEM165, CCNL1, KDM4B, RPS6KC1, ATG7, UQCC1, GPC5, AQR, BRINP3, ANKRD10, DENND4A, ARHGEF2, POFUT4, ZNF3, CAMK2G, MKRN3, TAF3, MBNL1, PHIP, TFPI,
ELAPOR2, NCKAP1, RASA2, ABI1, FBXL13, SNX4, FNBP1, PHTF2, ACTN4, LMBR1L, SEC31A, ARHGEF12, MARK4, TAX1BP1, LMAN2L, TOM1L1, JARID2, TAF15, SNX1, ARID4B, AHCTF1, TRMT61B, STIL, ANXA1, TMC6,
ETV1, ENPP3, GRB10, XPR1, MTDH, FHIT, SLC25A37, VPS13D, ARID1A, USP12, ATL2, PSTK, YTHDC2, RAB3GAP2, ZNF346, DLGAP4, ENSA, RERG, SLC20A1, ABHD18, KDM2A, KHDRBS1, OGA, SLC44A5, STAT6,
EIF4G3, VPS8, XRN1, CPED1, P2RX1, CD46, BMP2K, RAP1B, KBTBD2, TLK1, KIF13A, HECTD1, GATAD2B, ZFPM1, STAM2, PMEPA1, MARCHF3, NCAPG2, TRPS1, SNX29, KDM6A, SLX4IP, METTL25B, SMIM44, TFR2,
BIRC6, SOX6, TNFAIP8, BCL2L13, SLC25A21, SMAD2, DGCR8, FER, CDKAL1, HP1BP3, RESF1, PICALM, DYNC2I1, NBR1, RAB6A, FAF1, PIEZO1, SLAIN2, P4HA1, TBL1X, COPB1, LYPLAL1, TATDN1, BACH2, ST7L,
KIF2C, H2AC6, GNAI3, PPP1R12C, EPS15, CFAP161, ELOC, PRKACB, XRRA1, ATP5F1C, STAU2, RALA, PHKB, SLC39A9, SMC6, SZRD1, KIAA1958, MYDGF, TMEM273, REEP3, ARL15, ZNF83, ANKRD11, RBMX, SRPK2,
ACER3, FBXL20, NAA25, JAK2, TMEM41B, RREB1, MTF2, MYO1D, SPAG9, CFDP1, LPIN1, GSK3B, CLASP1, CORO1C, PIK3CA, SUGT1, MIB1, TANGO2, GFOD1, UBE2L3, ANAPC5, PTBP2, GORASP2, USP33, SWI5,
ADGRB3, SOS2, DCAF6, DDX6, GYPE, RARS2, NLRP1, SEPTIN11, CBR4, MAP2K5, TRMT1L, VPS35L, RFX3, HBE1, EMSY, CARD11, ZMYND8, RFX7, ATP2A3, HOMER1, ADD2, MORF4L1, SCN9A, CASS4, GAB2,
COPA, PROSER3, WTAP, AAGAB, CD58, ZNF609, MGA, SREBF2, GOLGA2, ADAM10, PLAGL1, CLIP2, USP14, ELF2, CUX1, ACAD10, GOLM2, CRADD, DOCK11, IGF2BP3, SLC3A2, RPS6KA3, KIAA0513, MARK3, ABCC1,
NIPBL, ATP6V0A1, PLIN3, RCOR1, DNAJC5, RETREG3, TECPR1, ZNF518A, WDR59, GCNT2, TRIM37, FBXO11, DIDO1, SHPRH, PPTC7, PSMB2, MAP4K4, GFPT1, ZFAND3, RTN4, PRKCA, MAPKAP1, ANKRD28, ZZEF1, PHACTR2,
NCOA3, ABCC5, ZFC3H1, HSF1, PARD3B, UBXN4, AP2B1, PHACTR4, BTAF1, TRIP11, NSD2, WASL, SYCP2L, TCP11L1, TMEM131, PLD3, ST3GAL3, KIF14, ERBIN, GDNF, PIP4K2A, DENND4C, UPF2, AFF1, SPIRE1,
PI4KB, FRYL, SSH2, TRIP4, AKAP12, SBF2, TNIK, NPEPPS, HIVEP1, DSCAM, IL1R1, XPO5, RPS6KA5, PAN3, SLC7A6, MTOR, LAPTM4B, ASH1L, HSDL2, CDK19, PRKD2, MON2, DRAM2, SLC38A6, LYN,
ALG8, SLCO2B1, CALN1, ZC3H7A, MPZL1, MARCHF7, FOXK1, MED15, VWDE, SIRAL2, WDR43, GNAQ, MRTFA, FGF13, DMD, SPATS2, AKAP8L, MTCL1, MEF2A, LRIF1, GBE1, CEP57, DENND5A, CSNK1G3, ZFYVE9,
CPEB4, SEPTIN7, KIF2A, TEC, GSE1, PACS1, ANKRD12, ZRANB3, KIF13B, KCNK1, MAP3K20, IP6K2, PCSK6, DCAF10, R3HDM2, ALDH1A2, EYA3, PRKRIP1, INPP5B, ARID3A, PPARA, RAB10, DNM2, GTF2IRD1, SLC25A36,
DMXL1, TNRC18, SNAP29, DECR1, ARL8B, OXSR1, CLEC16A, ADH5, IVD, ATXN2, CSNK1G2, PI4KA, ANKFY1, SEL1L3, SORCS1, POLR2B, PGK1, MECP2, SLC37A3, PHF20, MYO18A, EGLN1, CNTNAP2, STK40, FOXO3,
SELENOI, SERPINE1, INTS6L, PLEKHA5, RANBP9, ZCCHC8, ATP9B, FUBP1, NUMB, BRWD3, RCL1, MAP4K3, CARS1, SERPINB9, ANK3, EIF2A, GNGT1, CNOT2, TNRC6B, ZMYM4, ST6GAL1, SLC39A11, USP15, RC3H1

Down-regulated or lower (499):
ABCA3, ABCC4, ABHD2, ABHD3, ACACA, ACBD6, ACO2, ACOT7, ACTN1, ADGRV1, AGL, AGPAT4, AIG1, AK1, AKAP11, AKAP9, ALMS1, AMOTL1, ANP32A, ANXA7, AP3B1, APOO, ARFGEF1, ARHGAP21, ARHGAP24,
ARHGAP6, ARID1B, ARK2N, ARMC8, ASF1B, ASPM, ATP11C, ATP1A4, ATP2A2, ATP6AP1, ATXN10, ATXN7L1, B4GALT5, BAZ1B, BICRAL, BRCA1, BSG, BST2, BZW2, CALR, CALU, CANX, CASP8AP2, CBX5, CCAR1,
CCNI, CCSER1, CCT3, CD164, CD2AP, CD81, CDIN1, CDK13, CDK6, CDR2, CDYL, CENPE, CENPF, CEP192, CERS6, CHCHD3, CHD4, CHD7, CHD9, CLASP2, CLN8, CLNS1A, CLTC, CLTCL1, CMIP,
CMTM4, CNKSR3, COA1, COG5, COMT, CORO1B, COX8A, CPQ, CSE1L, CSPP1, CTBP2, CTSC, CXXC5, CYB561, DARS1, DBT, DCAF7, DDX54, DDX56, DEK, DGCR2, DHCR7, DHX29, DROSHA, DSPP,
ECPAS, EEF2, EFTUD2, EIF1, EIF3H, EIF4E, EIF4EBP1, EIF4G1, EIF5AL1, EIF5B, ELOF1, ELOVL6, EMC3, ENO1, EPB41, EPRS1, ERCC8, ERI3, ESYT1, EWSR1, EXOG, EZH2, FAM135A, FAM168B, FAM193A,
FAM20B, FANCC, FARSA, FBXO17, FCHSD2, FKBP5, FLNA, FLNB, FLT1, FTH1, FTL, GABPB2, GABRG3, GAPDH, GART, GATA3, GCLM, GCN1, GINM1, GK5, GLG1, GMDS, GNL2, GOLGA4, GOLGB1,
GPATCH4, GPATCH8, GSTCD, H2BC8, H3-3B, HAUS6, HCFC1, HDAC8, HDGF, HEATR1, HEATR5B, HELZ, HERC1, HIP1, HLCS, HLTF, HNRNPR, HNRNPU, HOOK3, HPRT1, HS2ST1, HSP90AB1, HSP90B1, HSPA5, HSPA8,
HSPB1, HSPD1, IGF1R, IGF2BP1, IGF2BP2, IKBIP, ILF3, IMMP1L, IMMP2L, ITFG2, ITPR1, ITPR3, JMJD1C, JUND, KAZN, KDELR1, KDELR2, KHSRP, KIF11, KIF21A, KMT2A, KPNA4, KRT19, KRT8, LAMP2,
LARP1, LBR, LCOR, LDHA, LDHB, LIN9, LMBR1, LMNA, LMNB2, LOC112694756, LONP1, LRPPRC, LRRFIP1, LSG1, LUC7L3, MACO1, MAGI3, MAN1A1, MAP4, MAPKAPK2, MARK2, MCM4, MEF2C, MEIOB, MESD,
MFHAS1, MICAL3, MKI67, MLEC, MLLT10, MOB3B, MORF4L2, MPHOSPH9, MROH1, MRPL13, MRPS18B, MRPS25, MSH2, MSI2, MSN, MTPN, MTREX, MUSK, MVD, MYO3B, MZT2A, MZT2B, NAP1L1, NCAM2, NCK1,
NCOR1, NCOR2, NDC1, NDUFAF2, NF1, NFIA, NFX1, NIPSNAP2, NMU, NOL10, NOL11, NPC1, NR6A1, NUCB2, NUDC, NUP107, NUP133, NUP153, NUP210, NUP214, NUP98, OGDH, ORC3, OSBPL8, PABPC1,
PAICS, PARD6B, PAXBP1, PCCA, PCM1, PCSK7, PDCD11, PDIA5, PDS5A, PDSS2, PFKFB3, PFN1, PHF14, PHF19, PITPNA, PKM, PLCD1, PNKP, POLA1, POLE2, POLR1B, POTEF, PPA1, PPARGC1B, PPIB,
PPIG, PPIP5K2, PPM1E, PPM1H, PPP1R12A, PPP1R9B, PPP2R2A, PPP2R5A, PRKAA1, PRKAR1B, PRKCB, PRKDC, PRMT3, PROC, PRRC2A, PRRC2B, PRRC2C, PSMA5, PSMB5, PSMD14, PSME4, PTMA, PTPN2, PUM1, PUM3,
PUS7, RAB11FIP1, RAB27A, RAB28, RAB31, RACK1, RARS1, RBBP4, RBFOX2, RBM3, RBM5, RBPJ, RCC1, REEP5, RELN, REPS1, RERE, REV3L, RHAG, RHBDD1, RHOA, RHOT1, RMND5B, RPAP2, RPF2,
RPL11, RPL14, RPL15, RPL18, RPL19, RPL22, RPL27A, RPL28, RPL29, RPL30, RPL31, RPL34, RPL35, RPL35A, RPL38, RPL7A, RPL7L1, RPLP0, RPLP1, RPLP2, RPN2, RPS12, RPS14, RPS16, RPS18,
RPS2, RPS21, RPS23, RPS24, RPS3, RPS4X, RPS5, RPS6, RPSA, RTL10, RUBCN, RUNX1, SACK1A, SATB2, SCARB1, SCD, SCFD2, SDAD1, SEMA4B, SERPINB6, SET, SETD2, SF3A3, SFTPA2, SGMS1,
SINHCAF, SIPA1L3, SLC1A5, SLC20A2, SLC25A17, SLC2A3, SLC35D4, SLC6A6, SLC9A1, SMAD3, SMARCA4, SMURF2, SND1, SPIDR, SPRED2, SPTBN1, SQLE, SRBD1, SRMS, SRP72, SRPK1, SRRM2, SRSF11, SSB, SSBP1,
SSR4, STAT5B, STAU1, STIM1, STIP1, STT3A, SUMF2, TAF1, TAMM41, TASOR2, TBC1D14, TCF20, TGOLN2, THOC1, THRAP3, TLN1, TMCC1, TMEM120B, TMEM131L, TMEM245, TMEM64, TNKS2, TNPO1, TOP2B, TOP3A,
TRIM28, TTC17, TUBA1C, TUBB, TUSC3, TXNDC12, TXNIP, U2SURP, UBA52, UBAP2L, UBC, UBE2D2, UBE3D, UBL4A, UBR4, UCHL5, UPF3B, UQCRC1, URB1, USP24, USP47, VIM, VMP1, VPS29, VPS35,
VRK1, WASF2, WDR33, WDR44, WDR70, WRN, WWC2, XPNPEP3, XPO7, YWHAQ, ZC3H8, ZC3HAV1, ZDHHC14, ZEB2, ZFPM2, ZFR, ZNF106, ZNF175, ZNF217, ZNF292, ZNF318, ZNF367, ZNF611, ZYG11B

Gene list: K562 LAPATINIB 10NM 24H
